Organism: Homo sapiens
Source: Enrichr library L1000 Kinase and GPCR Perturbations
Set type: genes differentially expressed after knockdown, knockout, mutation or overexpression of the named gene
Resource: https://clue.io/

Up-regulated or higher (300):
NBR2, PDGFA, YTHDC1, LOC440792, THRAP3, TCF12, MASP2, LSS, MUC1, SPP1, EPN1, DLG4, ARVCF, LINC00115, ABCD1, ANGPTL7, CLEC16A, SBNO2, ZNF428, CYTH4, ATP2B1, GABRD, SPTBN5, ESS2, PRR5,
WARS2, CBL, GRN, HSP90AA1, GNL1, NCOA3, PRDM16, CCDC82, COL11A1, TNRC6B, ARHGEF3, SOX4, CSNK1G1, LGALS13, C4BPB, RUNX1, RSPH6A, GUCY2F, RNF122, LOC730227, KRT38, RGSL1, OR1G1, SPIDR, RPL3L,
CDK13, CASZ1, FBXW11, MARCO, RGR, KANSL3, NFKB2, APOL5, SLC8B1, ACTR2, CBARP, PIP4K2B, KCNQ2, GRK1, VWA7, CSNK1A1, NFIL3, TXN, ZNF839, KLHL9, GMPPA, SIK3, GPT, PLEKHA8P1, PIK3C2B,
NYX, TADA3, TRBV10-2, CCNG1, LOC100131532, BTNL2, ANKHD1, PHGDH, RFX1, FRMD1, KCNA2, ARR3, DUSP22, MAMLD1, SCAND2P, VPS13D, MC1R, HOXC8, HIF1AN, CACNA1I, ZBTB17, SART3, RIPK1, SLC6A9, CBLB,
CXCR5, HNRNPUL2, IER3, KCTD7, ALOX12B, TUBA1B, PDX1, PLA2G2F, NLRP1, KMT2D, NOVA2, CROCCP3, FBXL18, TTLL5, C22orf31, IBA57, CHTOP, TMEM53, SIPA1L1, ABHD8, TMEM164, HNRNPU, WDR45B, ARHGEF16, H2BC9,
AAMP, ARMH3, TP53, NOCT, PDE6A, CDKN1A, ZFYVE21, PLA2G6, GFRA2, GFRA3, DCLK2, MORN1, DDIT4, SLC26A1, TRADD, NCR2, RALGDS, CCDC9, OSBPL7, PABPC3, SNAI1, PLLP, ZNF335, KCNMB2, MTTP,
UNC5B, MINDY3, ERBB3, HOXA6, NR6A1, TRIO, TUBGCP2, FURIN, SAMD4B, N4BP1, TMEM143, C1RL, SSUH2, ZNF224, KRT34, DRD4, ZNF446, IRF3, HOXC13, FLJ22184, FMNL1, RAB23, ATP10A, KAZN, CHPF,
RASGRP2, CALCOCO1, KIR2DL3, BPY2, DNAH9, TAOK2, RBM41, LCMT2, DUX4L8, KIF17, ADAM30, NUMA1, FOXN3, PNMA2, BTK, KCNJ9, G3BP1, RHBDF1, MYBPC3, DRC4, GRM3, RPS9, ADRB1, DUOX2, GTPBP1,
ASPH, SPMAP2, ZFR2, ERICH1, H1-1, SLC24A2, KIR2DL4, SIAH1, ADAM11, ENTPD4, SLC16A8, BCAN, ZER1, AVPR1B, TNNT2, ITIH2, TRIOBP, H2BC10, PTPN13, CSPG5, GABRQ, EXTL1, HTR1A, BRF1, GPR6,
LOC100505870, ZNF304, IL18BP, H2AC13, TOMM70, NBEAL2, PHKB, TOM1L2, WWP2, MAST1, DNAAF11, UBE3A, CCDC28A, SLC15A2, CRB1, MAP2K7, NFATC4, NECTIN1, STAB2, SH3BP5, FAM182B, UBC, LCN1, SERPINA1, ELOVL5,
DUSP4, VPS35, RNF31, PRLH, ADAMTS9, DCAF4, MYL7, B9D2, AFF1, INSIG2, TET3, NCOR2, ENTPD3, CRISP1, NPPB, POLG, SETDB1, APBA3, SCAMP4, PFKFB4, CA5A, POU2F2, CHIA, TSPAN13, BRSK2,
BAZ1B, KIF13A, C11orf16, NXPH4, FANCL, MAU2, RARA, KIR2DS3, MELK, CLTB, TRAPPC11, RCC1, ZNF562, EIF4H, TRPM4, SPDEF, OSBPL2, ARNT, ESR2, RPL14, GNRH2, FKBP8, TMEM87A, HERC2P3, LAPTM4A

Down-regulated or lower (300):
EXOG, CLDN6, MAP2K6, CKM, NSMCE4A, ADAMTS20, CCDC106, C1orf35, STMN1, MRPS16, APPBP2, PGAP6, PDE1C, COX10, FKBP15, SDHB, SIRT5, KPNA2, LCP2, MTF1, GRIK2, USH2A, ARHGAP11A, DDX23, BLZF1,
MRTO4, PPP2R2D, NEFM, PDE6B, SNTB2, RIOK2, SUZ12, TRMT1, RIPK2, DDI2, KIF2C, ARMCX2, PSMD3, GYPE, MLL4, HOXA2, ARHGAP15, SMIM8, MYOZ3, PNLIPRP1, NUP107, SLC28A2, COA7, CLUHP3, SPHK2,
NUBPL, ZFAND5, GHRH, PCDHA2, CRYGB, PSMC1, MSH6, SRM, METTL2B, FAM124B, ZNF318, FBXO22, PCNA, PDE6D, GPR85, PHLPP2, PF4V1, DPYSL3, QTRT2, PBRM1, PITX2, LBR, NUDT18, CARTPT, TDRD3,
STOML2, ZNF706, TIMELESS, PPAT, SAXO6, EXOC6B, ENOPH1, LINC00588, OBI1, TMEM242, SPACA1, GP2, TCERG1, RPL34, RWDD2A, SMARCE1, SAGE1, RPS6KA6, TMEM184C, MORC1, AHCYL1, SLC35F6, SAA3P, PRPF31, ICMT,
ERCC8, TMED5, GABPB1, PANK4, TIMM9, NRTN, ANGEL2, MYO19, MBL1P, RRAGB, INSL4, GP5, PPP2R5A, BCL7B, GTF2F2, PGRMC1, MGAT4C, SCLY, RAD54L2, DUSP14, ASB9, THAP10, BLVRA, SCRN1, ABCA4,
UBR4, MYH2, PODXL2, TNFSF11, APH1A, PIK3R4, TSSC4, SMIM2, GIGYF2, RAD51AP1, LSM12, SLC8A1, MYNN, SNHG20, GIPC2, P2RY4, MECR, RAD51D, CCNB1, PARP1, DCTPP1, DNM1L, SOX13, ZNF767P, TNIP3,
ZBTB14, RCC1L, CDK4, MTMR8, GNG11, MTMR6, LNPEP, AMPD2, KCNE1, CHAF1A, CTSA, PAX3, CRYBB2P1, CTAGE1, PDCD5, GCAT, GSTCD, PREB, RPS6, GPATCH1, P4HTM, PREX2, TSFM, CDC20, RABGGTB,
FOXE3, WDR41, LRP8, HMGA1, BIRC5, SOCS2, MAD2L1BP, RECQL, PRDM9, KIDINS220, NLGN1, OPA1, CSPP1, SLC66A1, KLF1, NOL6, PPIAL4A, E2F6, SNX16, AUNIP, DHX30, IFRD2, PDC, ATP6V0A2, ACAP2,
NSFL1C, KCTD9, CD36, SGCB, TIMM22, PSMC2, NUP85, MIEF1, CDK10, ANKRD46, MAN1A2, NKAPD1, KRT37, CCNB2, MSR1, PTCD3, ZPBP, WSCD1, WDHD1, TUBAL3, CPA2, GNAI3, TAF9, TAF5, ADAM2,
SLC5A4, CFAP68, JAK3, CENPM, RPN1, ZNF507, SMG6, BAD, ZNF282, CAMKMT, ASF1B, GALK2, TFAM, NSUN7, SIRPB1, DHODH, CLEC4E, ADGRB3, SLC25A30, ATP6V1D, PARVB, ZNF35, ZNF221, ANKS1B, RPL23,
NAA11, AKIRIN2-AS1, LDHB, P2RX6, PCCB, IFNA10, ITGAE, FHL2, CCDC33, ZWINT, PGP, UBA3, GINS3, CSTF1, TRAF3, CPSF6, DEGS1, PCNX4, NEIL3, CYLC1, ANAPC1, MCM10, FAAP100, SIGLEC6, EEF1B2,
HTR2C, COLEC10, ALG13, TSR3, HBBP1, DUT, MINAR1, FNTA, HPN, MTOR, VWA8, ITGB5, CDC45, ALK, AIRIM, TUBB1, KCNA3, PPIA, CTSL, OR2H2, CDK1, TAF1A, PTPRJ, YKT6, SMAD4

Set: IGF1R knockdown 96h PC3
